Organism: Homo sapiens
Source: Harmonizome dataset CM4AI KOLF21J CRISPRi Gene Perturbation Atlas
Set type: gene perturbation
Association: gene-gene perturbation associations by differential expression of gene A following perturbation of gene B
Measurement: gene expression by RNA-seq

Increased expression (283):
MPIG6B, CCDC62, RFPL2, PAX5, PLA2G10, NOXRED1, MAFA, PPP1R36, TICAM2, CHAD, C17orf107, UBQLNL, SLC6A13, ZFP92, CD1D, GIP, FLACC1, AJM1, PIERCE1, NIBAN3, ELFN2, ABCC11, F5, DLK1, SEMA3G,
ZFP28, ENPP6, PDE6G, PROKR2, NTF4, LYPD1, LRRC26, SMIM17, ART3, KCNK2, GOLGA8H, NDST4, OR8J1, SERPINA11, TSPAN19, GLYAT, OR2B6, DGAT2L6, IL22RA1, FOXA2, PRICKLE4, HCRTR1, TP73, ADCY4, LOC390937,
LBHD1, PRB1, FAM3D, NTRK1, HRH1, TM4SF19, NYAP1, NAPSA, ZNF740, SLC6A4, PRB3, SLC25A45, TMEM100, S100A5, GNRH1, HEPHL1, NXPH3, TMEM200C, CORO6, ADH6, AVP, LGALS2, CYP27B1, NMUR1, CLEC5A,
KCNE4, RGPD1, RAMP1, CD300A, GFAP, ADH1A, FLI1, REN, UNC45B, KLHL10, SNPH, OR13C3, GNAT1, RTP1, SAXO3, ACTMAP, GOLGA8T, GOLGA8N, RAG2, CXCL13, BNC1, CYP2C8, IGSF23, MYPN, DOK1,
CFC1, CCDC198, CBLIF, HJV, SPMAP1, CIMIP2B, CIMAP2, ANKRD42-DT, NPIPA6, SPAAR, SMIM31, FNDC11, CFAP157, CPLANE2, LRATD1, HTR3E, DRC7, OR2A14, PTP4A1, MEOX2, C3orf80, AXDND1, ZSWIM2, OR6C1, TNFRSF19,
STAR, CCDC17, SP140L, HAPLN2, IL6, TFEB, SYT15, CNTN5, SMPD3, TMEM119, TIMD4, IL1R1, C2, PLB1, ATP2B3, EXOC3L4, ADAM18, PRB4, ARHGEF25, TRPM1, GABRD, KRT17, STAB2, BMX, MBOAT4,
BAIAP3, FNDC1, MYF5, KRTAP5-11, PLSCR2, GAGE10, PLA2G4E, GPR50, CYP2W1, DLX3, OR56B4, GH1, C19orf84, EPO, EPX, ACKR2, DBX2, HSPB9, ZMYND15, NIM1K, SHOX2, NPFFR2, TMED6, CBX8, TRIM50,
NEIL1, EPGN, TTC16, MESP1, FBXL22, SPATA9, PTPN20, ADAM8, GOLGA6C, MRLN, SLC13A2, ACCSL, LCT, AMIGO1, HSD17B13, GLRB, MAMDC4, CRYBB3, KLF4, WFDC6, ITGA11, TMEM132D, SLC28A1, HIGD1B, IFNK,
GLRA1, PADI3, ZFP36, GALNT9, PPP1R3G, CTSS, ADAM21, AOC1, NTNG2, WAS, DDX53, CSDC2, DCST1, NRSN1, BCAS1, GAD1, INCA1, MRGPRX3, SHISA3, ITGB3, PARP15, CFAP126, TMEM156, GRM2, OR6B1,
CR2, AP3B2, SYNCRIP, SLTM, FAAP20, SULT1C4, CAMSAP2, DNAJA3, GAREM1, SSPN, ARFRP1, TBX19, SLC60A1, FKBPL, CDHR2, ZHX1, RNF185, CHD7, RNF115, CDC42EP3, EPG5, CDC25B, SLC44A5, PTBP3, PLA2G4A,
AKAP5, SLC13A3, RASGRF1, KRABD4, FBL, ESYT3, RMND5B, BMF, XPOT, SHKBP1, ZBTB11, RUFY3, CALR, ATP5MG, SEC61A1, GPRIN2, COL21A1, ZNF385A, ATXN2L, MAP2K4, ZNF620, PDE4DIP, TRAF4, ZNF569, PIP5K1A,
RBM3, TRIQK, ZNF736, ADHFE1, MMP11, FILIP1, HMOX2, FRZB

Decreased expression (110):
- SIRT4 (sirtuin 4)
- SLC25A18 (solute carrier family 25 member 18)
- H4C2 (H4 clustered histone 2)
- PCSK4 (proprotein convertase subtilisin/kexin type 4)
- MPZ (myelin protein zero)
- CACNA1I (calcium voltage-gated channel subunit alpha1 I)
- CD101 (CD101 molecule)
- BLZF1 (basic leucine zipper nuclear factor 1)
- CREG2 (cellular repressor of E1A stimulated genes 2)
- COL16A1 (collagen type XVI alpha 1 chain)
- COL8A2 (collagen type VIII alpha 2 chain)
- CAMK2N2 (calcium/calmodulin dependent protein kinase II inhibitor 2)
- PSTPIP2 (proline-serine-threonine phosphatase interacting protein 2)
- TMEM86B (transmembrane protein 86B)
- NAP1L5 (nucleosome assembly protein 1 like 5)
- SLC22A6 (solute carrier family 22 member 6)
- KIRREL2 (kirre like nephrin family adhesion molecule 2)
- COX6B2 (cytochrome c oxidase subunit 6B2)
- GARIN2 (golgi associated RAB2 interactor family member 2)
- CCNA1 (cyclin A1)
- INSL6 (insulin like 6)
- ANGPTL7 (angiopoietin like 7)
- GDPD4 (glycerophosphodiester phosphodiesterase domain containing 4)
- ST3GAL5 (ST3 beta-galactoside alpha-2,3-sialyltransferase 5)
- RELT (RELT TNF receptor)
- TBX6 (T-box transcription factor 6)
- ADRA1A (adrenoceptor alpha 1A)
- TRPC6 (transient receptor potential cation channel subfamily C member 6)
- SEMA4F (ssemaphorin 4F)
- IDNK (IDNK gluconokinase)
- ZNF416 (zinc finger protein 416)
- GPATCH11 (G-patch domain containing 11)
- ITPKB (inositol-trisphosphate 3-kinase B)
- ZNF385C (zinc finger protein 385C)
- RFX5 (regulatory factor X5)
- SYT12 (synaptotagmin 12)
- TNFAIP8L2-SCNM1 (TNFAIP8L2-SCNM1 readthrough)
- RNF113A (ring finger protein 113A)
- LASP1NB (LASP1 neighbor)
- NPHP1 (nephrocystin 1)
- ICOSLG (inducible T cell costimulator ligand)
- PCP4 (Purkinje cell protein 4)
- BBOF1 (basal body orientation factor 1)
- MINDY4 (MINDY lysine 48 deubiquitinase 4)
- RIPOR2 (RHO family interacting cell polarization regulator 2)
- DNAH3 (dynein axonemal heavy chain 3)
- RPL35 (ribosomal protein L35)
- CBFA2T2 (CBFA2/RUNX1 partner transcriptional co-repressor 2)
- ANKRD12 (ankyrin repeat domain 12)
- IL18 (interleukin 18)
- RNF43 (ring finger protein 43)
- CTCFL (CCCTC-binding factor like)
- PREPL (prolyl endopeptidase like)
- RAB5C (RAB5C, member RAS oncogene family)
- ZDHHC8 (zDHHC palmitoyltransferase 8)
- IL18BP (interleukin 18 binding protein)
- FUT9 (fucosyltransferase 9)
- KCNC1 (potassium voltage-gated channel subfamily C member 1)
- ZNF17 (zinc finger protein 17)
- SYNPO (synaptopodin)
- PARS2 (prolyl-tRNA synthetase 2, mitochondrial)
- GNAZ (G protein subunit alpha z)
- CFAP410 (cilia and flagella associated protein 410)
- GRHL2 (grainyhead like transcription factor 2)
- NDE1 (nudE neurodevelopment protein 1)
- PRKCD (protein kinase C delta)
- MARCHF4 (membrane associated ring-CH-type finger 4)
- PCSK2 (proprotein convertase subtilisin/kexin type 2)
- CDC37L1 (cell division cycle 37 like 1, HSP90 cochaperone)
- DPP10 (dipeptidyl peptidase like 10)
- MDM4 (MDM4 regulator of p53)
- AKT1 (AKT serine/threonine kinase 1)
- BOLA2B (bolA family member 2B)
- NHLH2 (nescient helix-loop-helix 2)
- MTRF1L (mitochondrial translation release factor 1 like)
- GPR37 (G protein-coupled receptor 37)
- UBB (ubiquitin B)
- CIT (citron rho-interacting serine/threonine kinase)
- NTAQ1 (N-terminal glutamine amidase 1)
- IQCH (IQ motif containing H)
- SLC71A1 (solute carrier family 71 member 1)
- PYM1 (PYM1 exon junction complex associated factor)
- ANKFY1 (ankyrin repeat and FYVE domain containing 1)
- PSEN2 (presenilin 2)
- ITGA9 (integrin subunit alpha 9)
- ARMC2 (armadillo repeat containing 2)
- ZNF714 (zinc finger protein 714)
- ATG101 (autophagy related 101)
- YDJC (YdjC chitooligosaccharide deacetylase homolog)
- LRFN3 (leucine rich repeat and fibronectin type III domain containing 3)
- FYN (FYN proto-oncogene, Src family tyrosine kinase)
- GMIP (GEM interacting protein)
- NAGPA (N-acetylglucosamine-1-phosphodiester alpha-N-acetylglucosaminidase)
- ZNF90 (zinc finger protein 90)
- SON (SON DNA and RNA binding protein)
- IBTK (inhibitor of Bruton tyrosine kinase)
- FAM216A (family with sequence similarity 216 member A)
- VAMP8 (vesicle associated membrane protein 8)
- RNF126 (ring finger protein 126)
- GPLD1 (glycosylphosphatidylinositol specific phospholipase D1)
- ROR2 (ROR family WNT receptor 2)
- ABCF2 (ATP binding cassette subfamily F member 2)
- NEDD1 (NEDD1 gamma-tubulin ring complex targeting factor)
- BDP1 (BDP1 general transcription factor IIIB subunit)
- LIMCH1 (LIM and calponin homology domains 1)
- CLIC1 (CLIC family member 1)
- CCDC186 (coiled-coil domain containing 186)
- TMEM128 (transmembrane protein 128)
- HK1 (hexokinase 1)
- CHAF1B (chromatin assembly factor 1 subunit B)

Gene list: TNFSF12
tumor necrosis factor (ligand) superfamily, member 12. The protein encoded by this gene is a cytokine that belongs to the tumor necrosis factor (TNF) ligand family. This protein is a ligand for the FN14/TWEAKR receptor. This cytokine has overlapping signaling functions with TNF, but displays a much wider tissue distribution. This cytokine, which exists in both membrane-bound and secreted forms, can induce apoptosis via multiple pathways of cell death in a cell type-specific manner. This cytokine is also found to promote proliferation and migration of endothelial cells, and thus acts as a regulator of angiogenesis. Alternative splicing results in multiple transcript variants. Some transcripts skip the last exon of this gene and continue into the second exon of the neighboring TNFSF13 gene; such read-through transcripts are contained in GeneID 407977, TNFSF12-TNFSF13. [provided by RefSeq, Oct 2010] (NCBI Entrez Gene Database, 8742)
